Gene set: LJP008 A549 24H-entinostat-10
Species: Homo sapiens
Database: Enrichr library LINCS L1000 Chem Pert
Set type: genes differentially expressed after treatment with a drug or compound
Resource: https://clue.io/

Up-regulated or higher (161):
AAMDC ABCA8 ACOT7 ACSL1 ADCY9 ADIRF ALOX5AP AOX1 ARG2 ASMTL ASRGL1 ATF3 B3GNT2 BAMBI BST2 BTG1 CAP1 CCDC92 CCNA1 CD36 CD59 CD9 CDKN1A CDKN1C CEBPA
CEMIP2 CFD CGA CHMP1B CITED2 COL1A1 CRISPLD2 CTSB CYB5R1 CYTH1 DNAJB2 DNAJC6 DSP DUSP10 DUSP14 DUSP6 EDNRB ENAH ENPP4 EPAS1 EPHX1 F11R FABP4 FBXO2 FHL1
FOSB FOXO4 FSD1 FUCA1 FYN G0S2 GABARAPL1 GATA6 GDPD5 GM2A GPC4 GPR137B GSN H1-0 H1-2 H2AC6 HECA HERPUD1 HES1 HK1 HTATIP2 ID4 IFI27 IFI6 IFIT1
IFITM1 IMPA2 INPP1 IRF7 ISG15 KIF5C KLF10 KLF11 KLF2 KLF4 KRT23 KRT7 L1CAM LAPTM4B LDLR LGALS3BP LIMA1 LPIN1 LSR MAF MAP1LC3B MFAP3L MGST3 MLF1 MMD
MSMO1 MT1X MX1 MXRA7 MYO1B NDRG1 NEU1 NFIL3 NPC1 NPIPB3 NPR3 NR4A1 NR4A2 OAT ORMDL2 PALLD PAPSS1 PCMT1 PLA2G15 PLEKHB1 PRKAR2B PRKCI PROM1 PTGS2 RAB11FIP1
RBP4 RCAN1 REEP1 RHOB RHOV RIMS3 RRAGC RTN2 RYBP SARAF SCGB2A2 SCPEP1 SERPINE2 SLC24A3 SLC2A3 SOX4 SPINK2 SPTLC2 SRD5A1 SYNGR3 TACSTD2 TDRD7 TES TIAM1 TIMP2
TIMP3 TPST2 TRPS1 TUBB2A TUBB2B TUFT1 VNN1 WASHC4 WDR47 WDTC1 WFS1

Down-regulated or lower (93):
- AGR2 (anterior gradient 2, protein disulphide isomerase family member)
- RGS5 (regulator of G protein signaling 5)
- RBM3 (RNA binding motif protein 3)
- ALDH3A1 (aldehyde dehydrogenase 3 family member A1)
- PDZK1 (PDZ domain containing 1)
- HDGF (heparin binding growth factor)
- CXCL10 (C-X-C motif chemokine ligand 10)
- CA12 (carbonic anhydrase 12)
- ALDH5A1 (aldehyde dehydrogenase 5 family member A1)
- SREK1 (splicing regulatory glutamic acid and lysine rich protein 1)
- MCM5 (minichromosome maintenance complex component 5)
- SPAG7 (sperm associated antigen 7)
- FAS (Fas cell surface death receptor)
- HOXA10 (homeobox A10)
- PBK (PDZ binding kinase)
- HOPX (HOP homeobox)
- TSKU (tsukushi, small leucine rich proteoglycan)
- GUCY1A1 (guanylate cyclase 1 soluble subunit alpha 1)
- CDK2AP1 (cyclin dependent kinase 2 associated protein 1)
- ELOVL2 (ELOVL fatty acid elongase 2)
- SRC (SRC proto-oncogene, non-receptor tyrosine kinase)
- CDC25A (cell division cycle 25A)
- SLC7A11 (solute carrier family 7 member 11)
- ASPN (asporin)
- CCDC86 (coiled-coil domain containing 86)
- MRPL15 (mitochondrial ribosomal protein L15)
- TFF1 (trefoil factor 1)
- BHLHE41 (basic helix-loop-helix family member e41)
- SUV39H1 (SUV39H1 histone lysine methyltransferase)
- SPC25 (SPC25 component of NDC80 kinetochore complex)
- HDGFL3 (HDGF like 3)
- DOCK10 (dedicator of cytokinesis 10)
- JADE2 (jade family PHD finger 2)
- EMG1 (EMG1 N1-specific pseudouridine methyltransferase)
- MLLT11 (MLLT11 transcription factor 7 cofactor)
- EMP3 (epithelial membrane protein 3 (MAM blood group))
- CXCL5 (C-X-C motif chemokine ligand 5)
- NETO2 (neuropilin and tolloid like 2)
- NIBAN1 (niban apoptosis regulator 1)
- NRIP1 (nuclear receptor interacting protein 1)
- ZNF512B (zinc finger protein 512B)
- DNAJC2 (DnaJ heat shock protein family (Hsp40) member C2)
- DKK1 (dickkopf Wnt signaling pathway inhibitor 1)
- UBE2C (ubiquitin conjugating enzyme E2 C)
- SNAP25 (synaptosome associated protein 25)
- TLCD3A (TLC domain containing 3A)
- CCNA2 (cyclin A2)
- SENP6 (SUMO specific peptidase 6)
- NRN1 (neuritin 1)
- NSMAF (neutral sphingomyelinase activation associated factor)
- NBN (nibrin)
- TBC1D9 (TBC1 domain family member 9)
- HOXB7 (homeobox B7)
- HMGA2 (high mobility group AT-hook 2)
- MYOF (myoferlin)
- TP53 (tumor protein p53)
- PAIP1 (poly(A) binding protein interacting protein 1)
- SHCBP1 (SHC binding and spindle associated 1)
- MET (MET proto-oncogene, receptor tyrosine kinase)
- AURKA (aurora kinase A)
- CAMK2N1 (calcium/calmodulin dependent protein kinase II inhibitor 1)
- DCLK1 (doublecortin like kinase 1)
- PPP1R3C (protein phosphatase 1 regulatory subunit 3C)
- RHCG (Rh family C glycoprotein)
- HMGB2 (high mobility group box 2)
- LHX2 (LIM homeobox 2)
- EIF1AY (eukaryotic translation initiation factor 1A Y-linked)
- CCND1 (cyclin D1)
- ANP32E (acidic nuclear phosphoprotein 32 family member E)
- MUC5B (mucin 5B, oligomeric mucus/gel-forming)
- TPBG (trophoblast glycoprotein)
- CXCL9 (C-X-C motif chemokine ligand 9)
- MZT2A (mitotic spindle organizing protein 2A)
- CBR3 (carbonyl reductase 3)
- ZIC1 (Zic family zinc finger 1)
- TCERG1 (transcription elongation regulator 1)
- VAV3 (vav guanine nucleotide exchange factor 3)
- CDC6 (cell division cycle 6)
- LTF (lactotransferrin)
- NME4 (NME/NM23 nucleoside diphosphate kinase 4)
- FEN1 (flap structure-specific endonuclease 1)
- NR2F6 (nuclear receptor subfamily 2 group F member 6)
- KRT13 (keratin 13)
- MCM3 (minichromosome maintenance complex component 3)
- MOXD1 (monooxygenase DBH like 1)
- FOSL1 (FOS like 1, AP-1 transcription factor subunit)
- CHEK1 (checkpoint kinase 1)
- FOXM1 (forkhead box M1)
- MRPS30 (mitochondrial ribosomal protein S30)
- SPINK5 (serine peptidase inhibitor Kazal type 5)
- POLE2 (DNA polymerase epsilon 2, accessory subunit)
- CTBP1 (C-terminal binding protein 1)
- NAV3 (neuron navigator 3)
